Silenced gene: NBPF12
Species: Homo sapiens
Database: CM4AI KOLF21J CRISPRi Gene Perturbation Atlas, Harmonizome

Up-regulated genes (267):
PRR35, SLC39A5, TFG, SLC7A9, LMO1, RNASE1, BTBD19, CYP2A6, HAO2, SHOX, NIP7, SEZ6L, FRS3, SH3TC1, TNFSF9, TOP1, SLA, MESP2, PFN2, DES, DARS1, CTXND1, RNF4, NPAS4, ATP13A5,
CACNA2D4, HTATSF1, GRM2, R3HDML, ABHD15, SPMIP9, UPK3BL2, SSTR1, UBL7, SPNS2, ZNF384, SPATA22, CCDC15, ECE2, NKX6-1, DNAJB7, MYADML2, GPAT3, PNMA5, TTLL2, VN1R1, WDR31, IQCK, NIPAL4, CCDC184,
CASP4, SLFN11, ABCA9, CD3E, TMEM45B, RNF222, KIF4B, SLC38A11, DYRK4, STAB1, ETV7, MAS1, C8G, LDLRAD2, KRT86, PLAUR, HSPA1L, KCNMB4, NGB, DNAAF19, CPB2, ZSCAN30, FCGR2A, SHISA2, CCN3,
CPHXL, MEIS1, HSPB6, TMPRSS15, XKR3, NUTM2D, CLEC19A, ZC3H11D, LRRK2, RPL14, PDE4A, HENMT1, MYL6, APOF, CBX7, GSC2, REELD1, PHYHD1, CCR9, SPDEF, POLRMT, ASCL1, VWA5B1, KRTAP13-4, CBY2,
ROPN1B, P2RY13, HAPSTR2, SOWAHB, LSG1, GLRA3, SH2D6, PIGZ, PPP1R3C, HEPN1, TTC21A, MB, TLX2, OR52E5, SLC22A16, ASPSCR1, ABCC11, PNOC, DOK7, ERICH6B, CDK8, CIB4, APOA5, PDE6C, BOLL,
CELA2A, CPLX4, ABCG5, CTSF, PCDHGA11, DUSP29, SSTR5, FMO3, DGCR6, AGBL4, MAP1LC3C, ZNF222, GFAP, RNF227, NFIA, CRHR1, ADAMTSL5, PLAAT4, CABP4, ACTG2, CCDC27, PLA2G4F, ZNF471, EPM2A, CIMIP5,
STMND1, CLDN5, TMPRSS7, LTBP2, DYNC2H1, ARHGAP20, NFAM1, CDC20B, UROC1, IL12A, CMTM6, HNF1A, ZBTB17, ADGRE3, ZNF225, APOC2, LYZL6, GPR20, ST3GAL5, NUPR1, ERICH3, C17orf113, ICAM5, SPDYE6, DNMT3B,
LRRC43, DRC1, NXPE4, MOG, NANP, PIP4K2C, MARK2, DAPL1, MCOLN2, MYBPC3, KLF1, KCNMB1, GNLY, EMCN, ZFP92, TMEM86A, SLC6A17, LECT2, ALX4, ROM1, HTR1B, GLIPR1L2, MRPS33, TUBA4B, MOV10L1,
ARSA, NDUFA8, PHOSPHO1, FLACC1, TRAPPC1, MGAT4D, CIMIP2B, TAP2, CNTFR, NR5A1, ADSS1, NEU1, HMGB4, SNTN, FAIM2, RBM44, TMEM236, WDR7, DBH, PDE6A, PLCL1, GPR88, TNMD, LGR5, CT55,
ARF1, SCG3, RIBC1, SGCG, SYTL3, TBPL2, LDHC, ZFTRAF1, ZMYND10, TCHH, FLT4, ASIC3, DCTN1, DAZAP1, CCNYL1B, SPAG8, TBX3, LRRC75B, PODXL, ADRA1D, OR2B6, SERPINA10, RUNX3, GNRH2, CIMAP1C,
KHDC3L, C2orf78, ANXA2R, PODN, ABCC3, ANAPC11, NRGN, TEX19, RGPD5, VWA3A, DSG3, SOST, DLK1, PCP4L1, GCNT2, FAM240A, TACC3
